Vitamin K4_HT-29
Homo sapiens, Harmonizome dataset Tahoe Therapeutics Tahoe 100M Perturbation Atlas

Vitamin K4 perturbation in HT-29 cell line (Tahoe Therapeutics)

Set type: drug perturbation
Association: gene-drug perturbation associations by differential expression of gene following drug perturbation
Measurement: gene expression by RNA-seq

Increased expression (100):
- MYH14 (myosin heavy chain 14)
- KRT20 (keratin 20)
- KRT18 (keratin 18)
- FTH1 (ferritin heavy chain 1)
- KRT8 (keratin 8)
- B2M (beta-2-microglobulin)
- JUN (Jun proto-oncogene, AP-1 transcription factor subunit)
- LDHA (lactate dehydrogenase A)
- CD55 (CD55 molecule (Cromer blood group))
- VEGFA (vascular endothelial growth factor A)
- LOC102724023 (glutamine amidotransferase class 1 domain containing 3B)
- SLC12A2 (solute carrier family 12 member 2)
- SCD (stearoyl-CoA desaturase)
- ATP1B1 (ATPase Na+/K+ transporting subunit beta 1)
- HSP90AB1 (heat shock protein 90 alpha family class B member 1)
- TMSB10 (thymosin beta 10)
- PPP1R15A (protein phosphatase 1 regulatory subunit 15A)
- EEF1G (eukaryotic translation elongation factor 1 gamma)
- CYP3A5 (cytochrome P450 family 3 subfamily A member 5)
- SNTB1 (syntrophin beta 1)
- TPT1 (tumor protein, translationally-controlled 1)
- RNF213 (ring finger protein 213)
- FOS (Fos proto-oncogene, AP-1 transcription factor subunit)
- NAALADL2 (N-acetylated alpha-linked acidic dipeptidase like 2)
- RPL23 (ribosomal protein L23)
- PGK1 (phosphoglycerate kinase 1)
- ST14 (ST14 transmembrane serine protease matriptase)
- MAML3 (mastermind like transcriptional coactivator 3)
- ENO1 (enolase 1)
- DIAPH2 (diaphanous related formin 2)
- PLAUR (plasminogen activator, urokinase receptor)
- AHNAK (AHNAK nucleoprotein)
- EEF2 (eukaryotic translation elongation factor 2)
- FRY (FRY microtubule binding protein)
- AKAP12 (A-kinase anchoring protein 12)
- TMSB4X (thymosin beta 4 X-linked)
- POF1B (POF1B actin binding protein)
- KRT19 (keratin 19)
- FTL (ferritin light chain)
- TRIB1 (tribbles pseudokinase 1)
- HNRNPA1 (heterogeneous nuclear ribonucleoprotein A1)
- CYP1B1 (cytochrome P450 family 1 subfamily B member 1)
- ANP32A (acidic nuclear phosphoprotein 32 family member A)
- BCAS1 (brain enriched myelin associated protein 1)
- ANXA2 (annexin A2)
- MUC13 (mucin 13, cell surface associated)
- ZMYND8 (zinc finger MYND-type containing 8)
- SDC4 (syndecan 4)
- NR4A1 (nuclear receptor subfamily 4 group A member 1)
- PDE4D (phosphodiesterase 4D)
- FOXP1 (forkhead box P1)
- RPL13A (ribosomal protein L13a)
- EPS8L1 (EPS8 signaling adaptor L1)
- SPDYA (speedy/RINGO cell cycle regulator family member A)
- FOSB (FosB proto-oncogene, AP-1 transcription factor subunit)
- CNOT12 (CCR4-NOT transcription complex subunit 12)
- NFE2L1 (NFE2 like bZIP transcription factor 1)
- KLF10 (KLF transcription factor 10)
- GCNT3 (glucosaminyl (N-acetyl) transferase 3, mucin type)
- PSD3 (pleckstrin and Sec7 domain containing 3)
- TNS3 (tensin 3)
- SOX4 (SRY-box transcription factor 4)
- YWHAE (tyrosine 3-monooxygenase/tryptophan 5-monooxygenase activation protein epsilon)
- RSL1D1 (ribosomal L1 domain containing 1)
- CLDN4 (claudin 4)
- RPS3 (ribosomal protein S3)
- ITPKC (inositol-trisphosphate 3-kinase C)
- ZC3HAV1 (zinc finger CCCH-type containing, antiviral 1)
- HMGA2 (high mobility group AT-hook 2)
- KLF3 (KLF transcription factor 3)
- CA12 (carbonic anhydrase 12)
- TM4SF4 (transmembrane 4 L six family member 4)
- RDH13 (retinol dehydrogenase 13)
- GNPDA1 (glucosamine-6-phosphate deaminase 1)
- CRABP2 (cellular retinoic acid binding protein 2)
- CBX3 (chromobox 3)
- TMED2 (transmembrane p24 trafficking protein 2)
- CEACAM1 (CEA cell adhesion molecule 1)
- NUDT4 (nudix hydrolase 4)
- PTPRK (protein tyrosine phosphatase receptor type K)
- MCL1 (MCL1 apoptosis regulator, BCL2 family member)
- FN1 (fibronectin 1)
- MKNK2 (MAPK interacting serine/threonine kinase 2)
- ERBB3 (erb-b2 receptor tyrosine kinase 3)
- PLA2R1 (phospholipase A2 receptor 1)
- ID1 (inhibitor of DNA binding 1)
- GSN (gelsolin)
- VIM (vimentin)
- GNGT1 (G protein subunit gamma transducin 1)
- ASPH (aspartate beta-hydroxylase)
- TPI1 (triosephosphate isomerase 1)
- KLF5 (KLF transcription factor 5)
- LAMB3 (laminin subunit beta 3)
- PLOD2 (procollagen-lysine,2-oxoglutarate 5-dioxygenase 2)
- CFTR (CF transmembrane conductance regulator)
- PYGB (glycogen phosphorylase B)
- BHLHE40 (basic helix-loop-helix family member e40)
- EGR1 (early growth response 1)
- HSPA8 (heat shock protein family A (Hsp70) member 8)
- MYO18A (myosin XVIIIA)

Decreased expression (100):
- TXNRD1 (thioredoxin reductase 1)
- EXT1 (exostosin glycosyltransferase 1)
- HSP90B1 (heat shock protein 90 beta family member 1)
- PABPC1 (poly(A) binding protein cytoplasmic 1)
- GAPDH (glyceraldehyde-3-phosphate dehydrogenase)
- RPS6 (ribosomal protein S6)
- PDIA3 (protein disulfide isomerase family A member 3)
- KMT2C (lysine methyltransferase 2C)
- JMJD1C (jumonji domain containing 1C)
- RPS2 (ribosomal protein S2)
- ANKRD12 (ankyrin repeat domain 12)
- DNAJC3 (DnaJ heat shock protein family (Hsp40) member C3)
- PIK3C2A (phosphatidylinositol-4-phosphate 3-kinase catalytic subunit type 2 alpha)
- ADARB1 (adenosine deaminase RNA specific B1)
- SAMD12 (sterile alpha motif domain containing 12)
- SBF2 (SET binding factor 2)
- GOLGA4 (golgin A4)
- PDZD8 (PDZ domain containing 8)
- SLC7A11 (solute carrier family 7 member 11)
- MBNL1 (muscleblind like splicing regulator 1)
- RBM39 (RNA binding motif protein 39)
- EIF3H (eukaryotic translation initiation factor 3 subunit H)
- TNFRSF21 (TNF receptor superfamily member 21)
- AP2B1 (adaptor related protein complex 2 subunit beta 1)
- ANKHD1 (ankyrin repeat and KH domain containing 1)
- GARS1 (glycyl-tRNA synthetase 1)
- COG5 (component of oligomeric golgi complex 5)
- MBNL2 (muscleblind like splicing regulator 2)
- CLTC (clathrin heavy chain)
- EPS8 (EGFR pathway substrate 8, signaling adaptor)
- HM13 (histocompatibility minor 13)
- IARS1 (isoleucyl-tRNA synthetase 1)
- TSC22D2 (TSC22 domain family member 2)
- ERRFI1 (ERBB receptor feedback inhibitor 1)
- TJP1 (tight junction protein 1)
- ARHGEF12 (Rho guanine nucleotide exchange factor 12)
- EEF1A1 (eukaryotic translation elongation factor 1 alpha 1)
- PHF20L1 (PHD finger protein 20 like 1)
- TRPS1 (transcriptional repressor GATA binding 1)
- ATAD2 (ATPase family AAA domain containing 2)
- NDRG1 (N-myc downstream regulated 1)
- FAM135A (family with sequence similarity 135 member A)
- PUM2 (pumilio RNA binding family member 2)
- RPL21 (ribosomal protein L21)
- ZMYM2 (zinc finger MYM-type containing 2)
- ANKRD17 (ankyrin repeat domain 17)
- KDM6A (lysine demethylase 6A)
- NF1 (neurofibromin 1)
- ASH1L (ASH1 like histone lysine methyltransferase)
- SPRED2 (sprouty related EVH1 domain containing 2)
- CTNND1 (catenin delta 1)
- GFPT1 (glutamine--fructose-6-phosphate transaminase 1)
- ATP2A2 (ATPase sarcoplasmic/endoplasmic reticulum Ca2+ transporting 2)
- WWC1 (WW and C2 domain containing 1)
- ZFAND3 (zinc finger AN1-type containing 3)
- PTK2 (protein tyrosine kinase 2)
- UBR5 (ubiquitin protein ligase E3 component n-recognin 5)
- BCL2L1 (BCL2 like 1)
- NIPBL (NIPBL cohesin loading factor)
- ANKRD11 (ankyrin repeat domain 11)
- TEAD1 (TEA domain transcription factor 1)
- MAP3K2 (mitogen-activated protein kinase kinase kinase 2)
- GSK3B (glycogen synthase kinase 3 beta)
- ZNF207 (zinc finger protein 207)
- FOXO1 (forkhead box O1)
- SEC31A (SEC31 homolog A, COPII component)
- ASAP1 (ArfGAP with SH3 domain, ankyrin repeat and PH domain 1)
- PAN3 (poly(A) specific ribonuclease subunit PAN3)
- IPO7 (importin 7)
- EXPH5 (exophilin 5)
- TES (testin LIM domain protein)
- SUCO (SUN domain containing ossification factor)
- ZSWIM6 (zinc finger SWIM-type containing 6)
- BIRC6 (baculoviral IAP repeat containing 6)
- ADNP (activity dependent neuroprotector homeobox)
- RTN3 (reticulon 3)
- AGAP1 (ArfGAP with GTPase domain, ankyrin repeat and PH domain 1)
- DSCAM (DS cell adhesion molecule)
- TAF1D (TATA-box binding protein associated factor, RNA polymerase I subunit D)
- FBXW7 (F-box and WD repeat domain containing 7)
- GCLC (glutamate-cysteine ligase catalytic subunit)
- P4HB (prolyl 4-hydroxylase subunit beta)
- TAF2 (TATA-box binding protein associated factor 2)
- FAM91A1 (family with sequence similarity 91 member A1)
- SLMAP (sarcolemma associated protein)
- NFKBIZ (NFKB inhibitor zeta)
- USP34 (ubiquitin specific peptidase 34)
- PPP6R3 (protein phosphatase 6 regulatory subunit 3)
- SMAD3 (SMAD family member 3)
- ARHGAP29 (Rho GTPase activating protein 29)
- EHF (ETS homologous factor)
- CYRIB (CYFIP related Rac1 interactor B)
- ESYT2 (extended synaptotagmin 2)
- LCORL (ligand dependent nuclear receptor corepressor like)
- CD2AP (CD2 associated protein)
- NPM1 (nucleophosmin 1)
- ITGB1 (integrin subunit beta 1)
- CSNK1A1 (casein kinase 1 alpha 1)
- ARHGAP26 (Rho GTPase activating protein 26)
- PSPC1 (paraspeckle component 1)
